# CPC016 SKB 24H-pi 828-10.0

Organism: Homo sapiens
Source: Enrichr library LINCS L1000 Chem Pert
Set type: genes differentially expressed after treatment with a drug or compound
Resource: https://clue.io/

Up-regulated or higher (43):
AAGAB, ACAA2, AHCYL2, AKT3, ALDH3A1, AMDHD2, AOAH, ARHGAP19, BEX4, C2orf72, CACTIN, CDK1, CYTH1, DEFB1, DTNA, GJD2, HAVCR1, HTR5A, IGFBP1, IL17RC, INHBE, KCND3, LOC100170939, MAP2K2, MEIS3P1,
METTL4, MTMR7, NBR1, NCR3, PIGF, PLXNB2, PNP, PRDX1, RASGRP2, RPAP1, RRN3, SMC3, TAF6, TCP10L, TM4SF1, UBOX5, UBR7, ZSWIM8

Down-regulated or lower (76):
ABI2, ALDOA, ANKRA2, AP3D1, APOC4, ASGR2, ASRGL1, ATG4A, ATP2C2, AXIN1, BATF, BECN1, BRCA2, C2CD2, CASP2, CATSPERG, CAV1, CCDC25, CD69, CDC23, CDC27, CDC42, CDK1, CEP85, CHD3,
CIB2, CLEC1B, COLGALT2, COPZ2, CREB1, CRNN, CST6, DBP, DCAF8, DENND2D, DKC1, DNAH17, DNAJC12, DNAJC4, DOCK6, DSG2, EIF3M, EIF4E2, EML3, FGFR2, GAPDH, GGA1, GHITM, GNPDA1, GRN,
HLA-B, HNRNPH2, IKBKE, KDSR, KIR3DL1, LHX1, LMO4, MAPKBP1, MNAT1, NOP14-AS1, PGRMC1, PTGER4, RARB, RBM15B, RBM6, RFX5, RNMT, RRP8, SEC61A2, SLC35F2, SNCA, SNTB2, SSBP2, THAP11, TMED10,
XPNPEP1
